Gene list: CRCGN015_MCF10A.TP53.M_24H:P19
Species: Homo sapiens
Database: Harmonizome dataset Carcinogenome Chemical Perturbation Carcinogenicity Signatures
Description: spironolactone 101.17 um perturbation at 24 h in MCF10A.TP53.M (Carcinogenome)
Set type: small molecule perturbation
Association: gene-small molecule perturbation associations by differential expression of gene following small molecule perturbation
Measurement: gene expression by L1000 assay

Increased expression (1000):
DNAJB2, FHL2, CNRIP1, IL1B, CEMIP2, ABHD6, H2BC12, TMEM50A, LRP10, DUSP14, SNAP25, CXCL2, WIF1, MSRA, CIAO3, TSGA10, COL4A1, PPME1, CDK7, KCTD5, BRINP2, CASP7, SYNGAP1, SLC2A6, PKIG,
CDIPT, RBKS, MINDY1, OXSR1, USP7, ATP6V1D, BCL2A1, TLR4, BIRC7, IGHMBP2, POU3F4, MTRF1L, COL4A2, CYP24A1, CCDC92, PI3, DYNC1LI2, IL36G, MSTN, ADGRE5, KRT16, GLRX, HIVEP3, FAT1, ATP4B,
CYP2W1, STAP2, TAF2, SOX30, GABRA1, TNF, MBNL3, ARHGAP17, S100A4, ADGRG1, FOSL1, EHD1, OR7A5, TNIP3, HSPA1A, MDM4, HAPSTR1, CYP7A1, TIMP2, SNAI1, H2BC11, RNLS, SLITRK3, ETNPPL, LUC7L,
LMF1, SYT1, ALDOC, MLLT11, ZMYM6, SLC12A5, SMR3A, NABP1, CYSLTR2, MCF2L2, SPANXB1, ADAM7, ATF7IP2, DNTTIP2, EIF4G3, ADGRB2, HMOX1, CRCT1, TRIAP1, MYO7A, PTPN20, DYNC1LI1, S100G, CAVIN1, SGCB,
CBLIF, MTUS2, MAGEA8, VHL, CDPF1, CLCN7, ZNF214, KRT24, PAQR5, SLC35F5, SLC35A3, MORC1, TP53AIP1, ZNF750, AGBL3, CIRSR, VNN2, BSN, PLEKHS1, RUNDC3A, EPHA2, SRC, ULBP2, NLRP2B, SP140L,
CXCL8, LHX1, SCT, CCL27, CX3CR1, AOPEP, TAF7L, OR7A10, FKBP14, USP3, CDK5R2, APOBEC3F, GPC1, PUM1, MAGEB3, SRFBP1, CXCL3, NKX6-1, TMEM132A, HDAC4, ATP8B3, STMN2, ELSPBP1, PACRG, AP4E1,
ZNF286A, ATP11B, HRH4, SLC67A2, IL36RN, LCT, ANKRD10, DNAI4, TBC1D3G, SPRR2B, SMG1, GLIPR1, CMKLR2, RFX3, CTNNA2, CLTC, LGMN, CD55, THUMPD1, ZNF460, ITGAV, HOXD10, H2AC19, KNL1, NECAP2,
ATP4A, ADGRE1, LOC100996750, NFKBIE, ZC3H15, B4GALT1, IKBKE, GABRA5, CCL20, EDDM3A, RPE65, VSNL1, PBXIP1, KCNJ10, TUFT1, GOLGB1, TESPA1, ZNF157, BEST1, CXCL1, AP1B1, GSAP, OMG, H2AC6, CRISP1,
NTSR2, PRDM2, PAX2, EFNB1, TIGD6, UNKL, EFNB2, VNN1, F2RL2, ARL14, TNFAIP1, OPN1SW, RAG2, NCF2, KDM6B, CDH20, PAPPA, SAR1B, SPATA31C1, ANKRD40CL, BHLHE40, CCDC144A, RIPOR2, ABCC1, ARHGEF4,
ADAM18, PSG2, MEGF8, H2BC5, TAS2R10, SLC2A4, VPS9D1, SLC17A7, NSG2, KCNJ13, KRT36, FBXO2, GPR22, EDDM3B, AIG1, LSR, IL5, NPPB, ANKRD11, IGF1R, ADGB, PTGDR2, MICAL2, RAG1, TRIM16,
IFT54, CTLA4, ASTN1, IDS, HSD3B1, NUP58, ATP2C1, IL1A, CASP8, CASS4, FGF20, ZNF571, PFKFB4, LGI1, SPO11, CRYBA1, RABEP2, ABCG1, PLOD1, WDR33, IL21, LILRA1, POU1F1, GCC2, GCNT4,
LAIR2, PRDM13, CHUK, PSG3, MYH9, TMEM156, WTAP, KRT6B, DNAH6, BLCAP, SBNO2, PDE1C, CXCR2, RSU1, LGSN, DEFB126, IL1R2, NRXN3, PTK7, DCTN6, NDEL1, TSKU, SYN1, OLAH, POU4F1,
GPR85, CDH18, DNAJC2, ABCC2, ACTN4, IFNA2, DCAF13, NRG1, YAF2, P2RY1, MROH9, CLIC4, RPH3A, DEF8, SPAG8, SCARF1, RANBP2, TXNRD1, TM4SF20, ATP8B4, CD19, MVP, VAMP3, CFAP43, CNKSR2,
ITPKC, CPLX2, GCM2, ZNF81, IKZF3, CACNG2, MAGEB4, WRAP73, RAD21L1, AKR1D1, FAM13C, RELB, CUL3, ZNF10, ECD, SYF2, TAS2R9, CLUL1, IGF2R, CBARP, SLC25A30, ZNF254, HOXA6, HOXD11, NAALAD2,
ZNF480, E4F1, PEX5L, SV2B, PPP4R3A, PDCD5, KRTAP1-3, TUBA4B, ERBB4, KLF8, SLC30A10, ZC3H12A, MAP7, HPGD, IL17F, CSRP1, DGKG, IST1, AFF3, PDE6C, ANKS1B, MLNR, SPINT2, GPR25, GP6,
GUCY2C, NDP, ASCL2, HES2, PURG, ICOS, ATP6V0C, RAMP1, VPS37B, NDUFAF5, YTHDF1, FZR1, ITGA5, PSG4, CDC50A, CYTH3, GABRA2, PRH1-TAS2R14, CYB5R2, FGF12, EXTL2, AP1G1, EIF4G2, LTB, PHF24,
ARFIP2, LAMB4, N4BP3, ZNF234, TGM3, PPEF2, MAP3K2, DSPP, ZNF780B, IL1RAPL1, USH2A, PTPN22, PNOC, GPR37L1, GFM1, PPIAL4H, PPP1R3A, SRP14, TDRD1, BORCS8, PHKB, EN1, PLK3, SOX15, SPATA1,
KCNN3, TIGAR, IL12A, TENM1, POLD4, IL2, PHF13, KRT35, FAM135A, SNCB, GRIA2, DBNDD1, TICAM1, PLAUR, MAP2K6, ASIC2, TPM1, CLCN6, MGAM2, KCNB1, SPICE1, NOC3L, TNFRSF10D, NRCAM, SLCO1C1,
ELOA2, ZNF674, SERPINB7, ZNF37A, ANKZF1, TMOD2, LSG1, FGF9, RNF32, EIF4A2, SNRNP200, KRT34, SCN1A, ADAM21, SPACA1, P4HA2, KIF1B, TRIM49B, KRT17, ID2, UBA7, RASSF8, PSEN2, VPS13B, CPNE2,
SCN7A, CD226, UBXN2B, MPHOSPH10, PHF14, MAPRE1, KRT12, LINC02854, PPFIA1, LRPAP1, NOVA1, LPAR4, UBN1, HHLA2, PRKAA2, RSRC2, IFNA8, ZNF80, IFRD1, OSER1, CLEC2D, GPX5, UQCC1, MYH13, CDX2,
CCDC121, KIR3DL2, ANGPT2, DENND2D, ZFHX3, H2BC4, MKNK1, RAB5IF, ADAM28, TAPBPL, KLRC4, SNCA, CHRNA2, RAPSN, COL7A1, ZNF155, PCYT1B, UFM1, EFHC2, SEMA3D, GABBR2, MYT1L, CFAP68, PPP2CA, EREG,
NR0B1, NUDT19, ZNF407, PKD2L2, TAGLN3, KCNK7, UGT2A3, SETD2, GLTP, RAB3GAP1, EFR3A, DDA1, ARHGEF18, NALF1, OBSCN, VPREB3, ZBBX, TSHB, RNF122, CD52, TPPP, PPIC, SCN11A, ALDH3A2, DNAI7,
H2BC3, IL4, DIAPH3, NSUN7, PPP4R4, SACM1L, ZXDA, GNAO1, SLC25A31, TRPV4, KCTD13, SIRT4, SCAF4, DDX52, PTPRJ, LGALS3BP, KRT81, AMPH, CDH8, UGT2B17, IL21R, REPS2, CCDC88C, YEATS2, SH3PXD2A,
SPINT4, TLL1, SSTR5, MTSS2, SCHIP1, DPY19L1, TTPA, TMCO1, ST8SIA4, CD22, TIMM17A, CRTAM, CHRNB3, KRTAP9-9, NEMF, ADH7, CASP9, SLC26A1, CCR6, XCR1, LGALS8, PKP1, ZFY, ALOX12B, GP5,
OR2J2, YME1L1, IFT140, CANT1, ITGB1, GNA11, HS3ST3B1, GRIK5, EGLN1, IMPG1, YIPF5, POF1B, CPTP, AFDN, ADAM8, SLC25A4, PHF20L1, ZBTB7A, NCAN, TRPC5, HCAR3, ATP6V1G2, RAB4B, NDUFA5, ZNF112,
ATP10D, SH3BP4, ADAMTS20, CLCA2, TSC22D2, DNAJC24, KCTD11, CTAGE1, DSG1, CD59, KRTAP2-3, ARFGAP1, H2BC17, NEURL1, CYP2C18, RGS7, VAPA, TRAT1, ACTR3, ATF6, LCOR, CDH12, KIFC3, FOCAD, SPEG,
DNAJA2, P2RX3, COLQ, KLHL4, OR51E2, CABP5, PTMS, SIGLEC5, CEBPA, TCP10L, ACOXL, TSPAN2, S100A13, PCDH11X, COA7, MTMR7, ASMT, DLGAP1, KCTD9, FIP1L1, CRYBA4, IFNA5, SRP19, KRTAP1-1, TCHH,
TGFB2, ZNF585B, GHRH, FURIN, GLRA3, CDH9, KCNJ3, STON1-GTF2A1L, SLC20A2, DIRAS2, DRD1, OR2W1, BMP1, GHSR, CFTR, ZNF23, PTTG2, S100A3, CDKL1, TAAR2, DUSP4, ABCD2, PINK1, SLC26A3, ONECUT1,
MAPKBP1, B3GAT1, FASLG, ACSM1, TULP4, SNX2, CYB5R1, AICDA, CPPED1, SOD2, ZXDB, OPRM1, SIGLEC8, TTPAL, PBOV1, IQSEC3, ALDH1A1, CCND1, KISS1, SLC75A1, MAFK, TRIB1, DSTN, USP47, OR12D3,
LY6G5C, SYCP1, ANKLE2, GNGT1, PSG5, FOXD2, SLC5A12, ODAM, MARCKS, FAAP24, NAA11, TUBAL3, ADCY10, CLCN5, TSG101, HOXA5, MC5R, GBX2, KRT1, UNC13A, ZBTB33, MORN1, INPPL1, TNFSF9, MARK3,
CRX, PIK3C3, CGB8, TTC21B, EYA3, ZNF14, DTNA, CNTN5, EPB41L5, MAP1LC3B, ZNF334, NACA2, OPN3, MAPK8IP3, FASTKD1, PDE12, VEZT, RBMXL2, SLC22A3, MKRN3, ANP32D, ARHGAP25, KLK15, GNAT3, NOD2,
EXOC6B, FUT9, FOXP3, TMEM41B, INSL5, ADCYAP1R1, BTC, FSCN2, TEX12, PTDSS2, SUV39H2, UBE2D1, TGFB1I1, PTH2R, PCCA, PPARGC1B, ADGRG2, TBCCD1, RHCG, BUB1B-PAK6, EMC1, CDC14A, TAF13, KMT5B, COL4A5,
SLC16A6, OSGIN1, ZNF205, FBN2, NANOS2, CRYZ, STYK1, SLC12A6, ZDHHC6, CD58, MYL6, DNAH7, DHRS7, CHRNB4, NOX3, DDX27, TRPM1, EPPIN, RLF, ODAD2, AKAP4, CRYBB1, LGALS7B, KCNIP1, NOL9,
DGKE, AMELX, TUBA8, HTR5A, CACNB2, HOXA2, AKR1C4, ORM2, UBR4, MTCH1, MAPK8IP1, IPPK, RAB1A, SOX1, SAGE1, ASB4, KRT31, SLC2A1, FBXW7, TMOD3, SLC28A2, DNAH9, PDHX, S100A7, MGRN1,
GBP1, ADRA1A, IL7, KRT6A, CWH43, CREBBP, JMJD1C, PDE4D, TCEAL9, GSC2, RFX4, KCNA2, TSSC4, HUNK, WDR44, TRMT9B, MTHFD2L, RHD, CCS, PAPOLB, FRRS1L, OR3A2, NBEAL2, STIM1, MTRF1,
UBE2L6, TAS2R8, LIMS1, CWC25, FLT4, DUX4, TUBB4A, GTPBP10, GDAP1L1, RYR2, GPR32, HKDC1, PVRIG, LOC124906748, NAA60, RAPGEF2, TFF2, DLGAP2, TAS2R1, CRISP2, NAA15, NECTIN3, NMUR1, FUT5, GNRH1,
SBSPON, SPTLC3, ENTPD4, SARAF, LOC124905743, ZNF281, NEIL1, GCM1, AGBL2, TAS2R3, EMX2, SLCO5A1, TCF12, SLC17A6, MYO3A, RFPL1, TFAP2A, VPS8, MYH3, SIX6, BCO1, ATPAF2, ZKSCAN8, SPATA31A3, DAPK2,
GFAP, SIRPB1, SFRP5, AQP4, EMC7, FLNA, DRC3, LATS1, CHIC2, UBE3C, SDK2, UGT2B10, RSRP1, WDR11, SP4, PLEK2, JAG1, AQP9, GAD2, PLEKHM2, GPR35, GTF3C1, ADRA1D, KCNMB1, SPRYD7,
DDO, SYP, PRKCB, SLC8A1, OR7E24, HOXA7, ARHGAP26, GRIK4, COL5A2, DSC3, FBXO11, GPR75, GASK1B, FGF8, DDX25, NGFR, HIF1A, ANKRD36C, CHRNA1, ST8SIA5, SMPX, IL26, SLC8A2, FBXO24, CR1,
SPRR1A, LRRC37A3, SLC6A11, SCN2B, PTPRG, P2RY10, CD24, GRM2, LAMP2, VPS50, MYH4, HCN2, METTL22, KRT3, RNF40, TSPY2, BSG, FBXW10B, IL22RA1, SLC18A1, CACNA1C, FADD, TP53I3, H2BC14, GRIK3

Decreased expression (458):
DDIT4 CRTAP NUP85 LBR MYBL2 UBR7 C1QBP PCCB CDK4 PSMG1 CDC45 POLE2 DCK SLC5A6 PGM1 ACOD1 INSIG1 MCM6 MCM3 LAP3 MCM5 POLA2 SCYL3 TRAP1 DDB2
CDT1 HAT1 CLN6 LSM2 MCM7 CDC7 SLC37A4 POLD1 TUBG1 MRPS16 TSC22D3 TFDP1 RPS5 MTHFD1 MRPS7 TIMM17B MCM4 HAUS4 BRCA1 MRPL58 EXOSC8 FZD4 MRPS2 MYG1 LETMD1
TDP1 TIMM9 NT5DC2 CHMP4B PPARG PABPC4 PDE1A CSK FANCI BLMH RFC2 THYN1 LRIG1 CDC20 GPD1L ZCCHC24 DONSON ASF1B GINS1 APEH NSMCE4A MRPS18B HADH HIRIP3 EIF4ENIF1
FEN1 TRIM24 EBNA1BP2 WDR46 DARS2 FOXM1 VEGFB KCTD2 TOR1A DNAJC15 OXA1L PARP1 CHAF1B NGRN CXCL12 ATIC NDUFS1 IMPDH2 CNDP2 PCBP1 NCAPG2 PHC1 GMPS NUP93 PTPN9
TMEM109 COQ6 XRCC6 MTG1 DNMT1 GFUS TIMELESS AARS1 UBAC1 HNRNPF GMNN PARP2 CSNK2B TRIP13 CDCA8 MSH2 IARS2 KIFBP IPO4 RFC3 PIMREG RUVBL1 CDK1 NKAPD1 MDC1
CIRBP CDK2 RRAGD EPRS1 UNG PAXIP1 SRMS SAP130 CYREN TEAD4 GINS2 NCAPH SERPINF1 GATD3 REXO5 CASP8AP2 NELFB GTF2H4 ATP6V0B DLAT KYAT1 GMPPB PRRX2 DFFB NLRP4
NUP155 NEMP1 ALG9 POLR2I DSN1 MSH6 FANCG ADSL PCDHB11 DDTL SNX6 ELAC2 ACOX1 QARS1 AP4M1 CNNM3 ARPC1A POLA1 RPA3 TTC31 SUV39H1 WARS2 ESRP1 XRCC5 SMC1A
DDX50 CENPM VARS1 CERT1 BAG6 POLR2D ACY1 SNRPA HSPD1 LYRM1 PRR15L PFAS GUCY1B1 GTF3A THAP11 FXN PUDP DCPS CPNE3 CHEK1 JPT1 TNS2 PCOLCE PARP16 KNTC1
MCM10 SUMO4 NDC1 ADAMTS1 EIF2D CTNNAL1 RNF130 HAX1 GLRX2 CTDNEP1 DDX39A ENDOG DHRS11 CUTC LDLRAP1 GNPDA1 COPS7A ADAT1 TTC12 UCHL5 DNAAF5 EMC9 LYSET AGPAT1 FANCE
DHFR DCLRE1B FAAP100 KCTD12 AMZ2 ZNF318 XPO1 BPHL ADCK2 EXO1 LMNB1 CTRL BRD7 SHMT1 OXCT1 BCKDHA STMN1 FIS1 PLGRKT INTS3 VPS51 ATP5F1D RPN1 CHRDL1 GCSH
STUB1 EIF3D CS OXLD1 POLE SF3A3 POU5F1 MTHFD2 SRPX CCNF PTPN3 NPM3 HNRNPM FN3KRP NLE1 SURF2 TUBGCP2 DUT GPS1 PIAS3 HLTF SLC25A5 ZNF32 ABHD11 PCNA
B4GAT1 DVL2 SLC25A10 ARL2 ZNF7 CPZ PHF10 EIF3G DTL PLK1 GINS4 DLGAP3 SUPT16H KIFC1 YEATS4 PYCR1 MED22 LSM5 ZNF322 LAMTOR2 ZNF329 KCNK1 AXIN1 CASKIN2 NFU1
DPM2 TSEN2 GID4 ITGB1BP1 DHRS4 RWDD2A IRF8 CBX3 KLF11 TMEM94 FIRRM ATRAID SPAG7 EIF4B TAC4 TRIP10 PRPS2 TRIM66 TRIM27 CLPP USP19 EXOSC5 THOP1 TMEM38B WDR18
ST13 PSMC3IP SHMT2 PWWP3A CCT6A SLC1A5 NDUFB11 ITIH5 ADISSP SLC43A3 LBHD1 RELN NUP43 MCUR1 AHCY PPP2R3B SMARCC1 PACSIN3 HIKESHI SKA1 NCS1 TRAPPC4 NHP2 LPGAT1 AIMP2
HMGB2 REPIN1 ARPC1B NAGA LRRC20 HERC5 DACT1 TCEA2 AIDA TSPAN3 RDH14 HELLS CD320 ATP5PD LSM4 TACC3 VRK1 BNC2 ISOC2 GTPBP6 PCOLCE2 SPC25 IMP4 MRPL34 SLC43A1
DNA2 BLVRA NMRK1 MRPS33 PCBD1 XKR8 PIGP CNBP MATN2 C2CD5 SLC2A4RG CYCS HIRA TOMM20 WBP2 SCMH1 SNRPC CAND2 GTF2IRD1 CD302 COASY MARCHF8 ESD RFC4 ZNF106
RNF38 LAS1L CDC6 RFXANK IFRD2 LPL SLC3A1 PPP1R26 BAX UGP2 HNRNPA2B1 ACP5 IRF3 ZBTB16 VTI1B DEK BCS1L NPY1R GFI1B CETN3 TMEM160 CCT7 SLC39A4 PACS2 FKBP5
LY6E NDUFS7 METTL17 BIRC5 GYG1 TRIM28 EEF1E1 SFRP4 PLEKHJ1 GP2 MDH2 COMMD4 ACYP1 LSM6 HSD17B8 RPL3 RPUSD2 INTS15 MRPS31 PNRC1 MRS2 QDPR LDHD TOP2A PRPSAP1
ZMYM3 USP13 LUC7L2 RCN3 EIF3L MATK MED8 SUMO2
